Set: PML
Species: Homo sapiens
Database: Harmonizome dataset CM4AI KOLF21J CRISPRi Gene Perturbation Atlas
Description: promyelocytic leukemia. The protein encoded by this gene is a member of the tripartite motif (TRIM) family. The TRIM motif includes three zinc-binding domains, a RING, a B-box type 1 and a B-box type 2, and a coiled-coil region. This phosphoprotein localizes to nuclear bodies where it functions as a transcription factor and tumor suppressor. Its expression is cell-cycle related and it regulates the p53 response to oncogenic signals. The gene is often involved in the translocation with the retinoic acid receptor alpha gene associated with acute promyelocytic leukemia (APL). Extensive alternative splicing of this gene results in several variations of the protein's central and C-terminal regions; all variants encode the same N-terminus. Alternatively spliced transcript variants encoding different isoforms have been identified. [provided by RefSeq, Jul 2008] (NCBI Entrez Gene Database, 5371)
Set type: gene perturbation
Association: gene-gene perturbation associations by differential expression of gene A following perturbation of gene B
Measurement: gene expression by RNA-seq

Increased expression (192):
LRRC63, SPATS1, ZFP92, PCDH19, RERGL, CELA2A, FGF23, NUGGC, ZAR1L, PIK3IP1, ATP6V0D2, SERPINE3, RAB7B, IZUMO3, ZNF750, SPATA31H1, ZMYND10, GREP1, OR2A12, FOLR1, LOXHD1, GRIN2C, ITIH2, PROKR1, DGAT2L6,
OR52A5, MILR1, NPPC, ZNF662, DNAJC5G, CABP4, ZNF208, SERPINA11, IGFL4, CARD16, PKP1, LRRIQ4, CCDC38, C8orf74, C1orf146, GNAT1, TNFRSF4, BSX, CYP4F12, FAM240B, REN, GIMAP4, TAL2, GYPB, KCNRG,
CXorf65, OR2B6, SSTR1, C1GALT1C1L, ARID3C, PDE6C, FOXN4, SLC2A7, PAPOLB, UGT2B7, SOAT2, TMEM119, RBM48, GSC, STMN4, SEPTIN14, SPMIP10, KIF1C-AS1, C8orf90, CFAP276, DNAAF6, GARIN1A, DYNLT4, SMIM36, S100B,
CDKN2C, OR2A1, CYP26C1, CDK5RAP1, TAS2R5, NRN1, HLF, LY86, ZACN, OR2A7, RS1, ZNF20, TPTE, CCDC92, HPR, OR7C1, GGT6, CAPN14, COX7A1, LOC124901449, HSPB9, AQP7, CRYBB2, HSPA1L, LRRIQ3,
RPL4, CALHM3, HPX, GLT1D1, SERPINB11, C18orf63, HSPB2, ZMYND12, FBXO39, EBF3, FNDC9, MYF6, CH25H, KCNA6, CPA6, CD244, C2CD4B, B9D2, CSF1R, LAMB4, PLA2G3, TEX26, ZNF831, MB, SLC36A2,
DMRT1, SLC36A3, MUC13, MPC1L, MAGOH, CHI3L2, DHH, P2RX1, CTXN2, RIPPLY2, UPK1B, DMTN, ANXA8, HMX3, NMUR2, KCTD4, ANGPTL3, DIO3, AOC1, OR14A2, LPO, CHRNA10, PMCH, PCDHGA11, BRAP,
ALLC, LGALS2, CIB3, TREML4, TRIM29, TREML2, KRT72, ATOH8, FZD1, TARBP1, TAS2R19, GH1, CHRM4, CYP4Z1, FOXP3, MSLN, CEP295NL, STRIP2, SNAPIN, TYSND1, PSORS1C2, TRIM52, CCR10, USP9X, ATXN10,
ARID4A, IL17RB, FAM229B, ASNSD1, AIMP2, TUBG2, PPP1R9A, GNG5, ARVCF, BTRC, SMIM14, KIAA2013, B3GNT4, SORCS3, MICU2, ACER2, NINJ2

Decreased expression (82):
FAM219A, FBLL1, YEATS2, ABCC2, TYRO3, DNAJC12, ACTA1, KLHL32, CRB2, MARVELD2, INSL6, ZNF266, EFNA3, SLC4A10, CHST10, SOCS6, PNMA1, GRHPR, GLIS1, MAP2K2, ZNF395, TOMM20L, H2BC21, SH2D7, MUCL3,
GJB5, MYMK, MFAP5, IFT70B, TMEM196, PNMA5, HORMAD2, FOXI3, MYH15, SPINK1, FAM167A, FOSL2, PCDHB13, PLEKHG7, SLC39A4, ARL11, ALOX15B, C5AR2, PRSS51, LRRC38, RAD21L1, CRTAC1, ASCL3, KRTAP13-4, PHOX2A,
GNG8, ATOH7, CHRNA9, SYT5, TMEM82, KDM2B, PADI2, ALDOA, GFOD1, BTBD18, PPP4C, EFCAB5, DEGS2, LINGO3, GPN3, ABCB9, UQCC6, SAP30L, SRRM2, PEX2, NTPCR, HELQ, GCLC, KLC3, SIRT2,
PTOV1, PML, ENPP3, COQ6, FTCDNL1, SF1, SUV39H2
